Pentamidine (isethionate)_HEC-1-A
Homo sapiens, Harmonizome dataset Tahoe Therapeutics Tahoe 100M Perturbation Atlas

Pentamidine (isethionate) perturbation in HEC-1-A cell line (Tahoe Therapeutics)

Set type: drug perturbation
Association: gene-drug perturbation associations by differential expression of gene following drug perturbation
Measurement: gene expression by RNA-seq

Increased expression (100):
GAPDH, ITGB8, B2M, HIVEP2, FTL, POTEF, WWC1, VMP1, VCL, SNX9, TOP2A, PABPC1, DIAPH1, FLNA, TBL1XR1, SYNE2, NCEH1, ECT2, EGR1, EZR, MPRIP, NEDD4L, UGCG, MYEOV, ANXA11,
MYH9, TJP1, CCDC200, MACC1, RUNX1, PDE4D, APLP2, ADAM9, AXL, SMAD3, PDLIM5, FTH1, IRS2, PCBP2, MACROD2, RAB3IP, GPRC5A, CYSTM1, EEF2, BCAR3, KRT86, FOSL1, MIDEAS, NFKBIA, TMBIM6,
PICALM, ZNF644, INTS6, CENPF, ZFP36L1, UBA6, EXT1, SVIL, PPDPF, CCNL1, BIRC3, UPP1, ZSWIM6, NFKB1, LAMA5, CLDN4, NFIB, SGMS2, FOSB, ANKRD33B, SHB, RPS11, ATAD2, SEC14L1, RND3,
ANKRD36C, TEAD1, AFDN, RRM2, ACTG1, TBCD, TFDP1, LDHA, ACTN4, IQCJ-SCHIP1, PRKDC, WASF2, RPS5, CREB5, CYP51A1, SRRM2, ATP1B1, SQSTM1, KIF5C, S100A10, PTBP3, RPS23, PARD6B, PCM1, HSP90AB1

Decreased expression (100):
- HSPA5 (heat shock protein family A (Hsp70) member 5)
- AHNAK (AHNAK nucleoprotein)
- TMSB10 (thymosin beta 10)
- HSP90B1 (heat shock protein 90 beta family member 1)
- UBE2E2 (ubiquitin conjugating enzyme E2 E2)
- FNDC3B (fibronectin type III domain containing 3B)
- SIPA1L3 (signal induced proliferation associated 1 like 3)
- TPT1 (tumor protein, translationally-controlled 1)
- ASPH (aspartate beta-hydroxylase)
- MAP4 (microtubule associated protein 4)
- PTMA (prothymosin alpha)
- RPL35A (ribosomal protein L35a)
- CANX (calnexin)
- BICD1 (BICD cargo adaptor 1)
- DCBLD2 (discoidin, CUB and LCCL domain containing 2)
- LAMB3 (laminin subunit beta 3)
- TTC3 (tetratricopeptide repeat domain 3)
- AGAP1 (ArfGAP with GTPase domain, ankyrin repeat and PH domain 1)
- HMGA2 (high mobility group AT-hook 2)
- H1-0 (H1.0 linker histone)
- RAD51B (RAD51 paralog B)
- PCED1B (PC-esterase domain containing 1B)
- ATG7 (autophagy related 7)
- PATJ (PATJ crumbs cell polarity complex component)
- TBC1D22A (TBC1 domain family member 22A)
- PHLDB2 (pleckstrin homology like domain family B member 2)
- PDIA5 (protein disulfide isomerase family A member 5)
- IARS1 (isoleucyl-tRNA synthetase 1)
- EGFR (epidermal growth factor receptor)
- GARS1 (glycyl-tRNA synthetase 1)
- ZFAND3 (zinc finger AN1-type containing 3)
- LIMCH1 (LIM and calponin homology domains 1)
- TAF15 (TATA-box binding protein associated factor 15)
- TMSB4X (thymosin beta 4 X-linked)
- SHANK2 (SH3 and multiple ankyrin repeat domains 2)
- SMYD3 (SET and MYND domain containing 3)
- DLC1 (DLC1 Rho GTPase activating protein)
- TAS2R14 (taste 2 receptor member 14)
- SRGAP1 (SLIT-ROBO Rho GTPase activating protein 1)
- ANKRD11 (ankyrin repeat domain 11)
- NUFIP2 (nuclear FMR1 interacting protein 2)
- ZBTB20 (zinc finger and BTB domain containing 20)
- CMSS1 (cms1 ribosomal small subunit homolog)
- LARP1B (La ribonucleoprotein 1B)
- LARP1 (La ribonucleoprotein 1, translational regulator)
- IMMP2L (inner mitochondrial membrane peptidase subunit 2)
- SUCLG2 (succinate-CoA ligase GDP-forming subunit beta)
- LRBA (LPS responsive beige-like anchor protein)
- ANKHD1 (ankyrin repeat and KH domain containing 1)
- CALR (calreticulin)
- LAMA4 (laminin subunit alpha 4)
- FNIP1 (folliculin interacting protein 1)
- HNRNPU (heterogeneous nuclear ribonucleoprotein U)
- ZNF609 (zinc finger protein 609)
- YWHAE (tyrosine 3-monooxygenase/tryptophan 5-monooxygenase activation protein epsilon)
- ANK2 (ankyrin 2)
- WSB1 (WD repeat and SOCS box containing 1)
- ANKRD10 (ankyrin repeat domain 10)
- DSCAML1 (DS cell adhesion molecule like 1)
- RPS24 (ribosomal protein S24)
- GNAS (GNAS complex locus)
- PDIA4 (protein disulfide isomerase family A member 4)
- EHBP1 (EH domain binding protein 1)
- SYNCRIP (synaptotagmin binding cytoplasmic RNA interacting protein)
- GULP1 (GULP PTB domain containing engulfment adaptor 1)
- PSD3 (pleckstrin and Sec7 domain containing 3)
- LASP1 (LIM and SH3 protein 1)
- LPP (LIM domain containing preferred translocation partner in lipoma)
- RBMS3 (RNA binding motif single stranded interacting protein 3)
- IGF2BP2 (insulin like growth factor 2 mRNA binding protein 2)
- DNAJC3 (DnaJ heat shock protein family (Hsp40) member C3)
- DOCK4 (dedicator of cytokinesis 4)
- PLEKHB2 (pleckstrin homology domain containing B2)
- ENOSF1 (enolase superfamily member 1)
- NF1 (neurofibromin 1)
- NFX1 (nuclear transcription factor, X-box binding 1)
- MTDH (metadherin)
- SEC24D (SEC24 homolog D, COPII component)
- ALCAM (activated leukocyte cell adhesion molecule)
- CLINT1 (clathrin interactor 1)
- GFPT1 (glutamine--fructose-6-phosphate transaminase 1)
- PTK2 (protein tyrosine kinase 2)
- ADAMTS9 (ADAM metallopeptidase with thrombospondin type 1 motif 9)
- RPL4 (ribosomal protein L4)
- SEC63 (SEC63 protein translocation regulator)
- RTN3 (reticulon 3)
- RPL23 (ribosomal protein L23)
- CAPN2 (calpain 2)
- THSD4 (thrombospondin type 1 domain containing 4)
- MON2 (MON2 regulator of endosome-to-Golgi trafficking)
- GOLGA4 (golgin A4)
- PLCB4 (phospholipase C beta 4)
- MBD5 (methyl-CpG binding domain protein 5)
- RAB10 (RAB10, member RAS oncogene family)
- HMGB1 (high mobility group box 1)
- EIF3A (eukaryotic translation initiation factor 3 subunit A)
- UBE2D2 (ubiquitin conjugating enzyme E2 D2)
- SH3KBP1 (SH3 domain containing kinase binding protein 1)
- NDUFAF2 (NADH:ubiquinone oxidoreductase complex assembly factor 2)
- STT3B (STT3 oligosaccharyltransferase complex catalytic subunit B)
